Gene set: Reversal Duplication Genetic Rescue GSE71229 2
Species: Mus musculus
Database: Enrichr library RNAseq Automatic GEO Signatures Mouse
Study: GSE71229
Set type: genes differentially expressed between conditions of a GEO RNA-seq study

Up-regulated or higher (250):
Slc16a6, Rpl10, Tanc1, Tgfb2, Pwwp4b, Lmo7, GM15662, Dpy19l1, Arl4a, Rgs3, Gjc2, Ugt8a, Prr18, Mbp, Lars2, Abcc4, Xtbd1, Runx2, Jam3, Bach2, Pip4k2a, Abcc1, Slc9a2, Mog, Krt18,
Zfp423, Dlk1, Thbs4, Stxbp3, Med9, Dzip1, Prr35, Kcng2, Col4a1, Exoc4, Gpr37, Dclk3, Dnai3, Znrf3, Maml2, Zfp784, Cdc14b, Hydin, Enpp2, Folr1, St3gal6, Epn3, Osbpl3, Ush1g, Col25a1,
Smoc2, Khdrbs3, Spsb1, Lgals3, Gm4735, Mturn, Trf, Col11a1, Foxp1, Gm5641, Pxn, Cap2, Mag, Plekhb1, Agl, Eci2, Sel1l3, Prps2, H1f0, Lamp2, RP23-325D10.3, Sowahc, Tmem254, Ddr1, Synm,
Fnip2, Slc24a2, Slc37a2, Pacsin2, Mthfd1, Cnp, Dbi, Gulp1, Ermn, Npy, Phactr2, Cab39l, Ralgapa2, Sh3d19, Sgk1, Fezf2, Anln, Sepsecs, Frmd4b, Kcnh1, B3gnt2, Myo1d, Man1a, En2, Stk39,
Esr1, Zfp707, Itga4, Mobp, Heg1, Fa2h, Rassf8, Arhgef28, Ctnnal1, Arhgef10, Serinc5, Gm3055, Pde8a, Tcaim, Adamtsl1, Ccdc63, Slc44a1, Ezr, Micall1, H3f3b, Otx2, Casp3, Arpc5, Col4a2, Elovl7,
Lgi3, Bcl11b, Slc12a2, Map7, Fam234a, Card19, Galnt6, Pbx3, Myo7a, Erbin, Tbc1d1, Ctnna1, Gatm, Ppp1r9a, Spag16, Tnfaip6, Rps12, Fbxo6, Tjp2, Fbxo32, Ostf1, Septin4, Pfn4, Nr6a1, Sulf1,
Lrrc8d, Pde11a, Pla2g5, Lmo3, Zfp941, Slc20a2, Ndrg1, Mrpl37, Sh3bgrl2, Cfap74, Unc5b, Tns1, Stx16, Stat1, Adarb2, Adamts20, Tmem63a, Rbms1, Cfap43, Gab1, Fndc1, Cfap44, Rhob, Mal, Steap1,
Stk33, Tmprss11a, Enc1, Cdk5rap2, Tm4sf1, Bcas1, Abca4, Etnppl, GM20388, Tspan33, Myrf, Fau, Chdh, Ppfibp2, Mns1, Spint2, Cfap52, Thumpd3, Reps1, Tpbg, AC149090.1, Parp4, Mtx2, Sst, Ccl21d,
Evc, Abca5, Ociad2, Itpr1, Rd3, Tmod1, Ccdc47, Crb3, Oca2, Kl, B3galt5, Csgalnact1, Ptgs2, Mst1r, Plekhg3, Pcdhb7, Tead1, Tmem278, Ninj1, Ttr, Clic6, RP24-160I20.1, Chgb, Tbc1d2, Prkcq,
Plk2, Mmut, Eml1, Dpm1, Myo1e, Srd5a1, Gfra1, Fras1, Aff1, Plp1, Pcolce2, Opalin, Laptm4b, Filip1, Mb21d2, Nek5, Kcnf1, Degs1, Tent5c, Arsg, Ndst4, Grpr, Ttc21a, Csrp1, Rab11fip1

Down-regulated or lower (250):
Ndn, Rhobtb2, Dpysl5, Adcyap1r1, Dhcr7, Gm14322, Gm27029, Cd44, Kcnc4, Pianp, C77370, GM9987, Efr3b, Tspyl5, AI413582, S1pr1, Slc13a5, Cyp1b1, Rps18-ps5, Ccnd2, Pwwp4a, L1cam, Cpne2, Fbln5, Slc6a7,
Col9a2, Btbd16, Acer2, Camkk2, Pcdha9, Sh3rf3, Sypl2, Glp2r, Ciart, Htr1a, Galnt2, Vwa5b2, Rac3, Dpysl3, Shisa4, Asic4, Orai2, Col6a2, Faap100, Zfta, Tubb2b, Itgbl1, Maz, Lsm11, Ppp1r3c,
Pomt2, Retreg3, Per2, Dgat2, Gm29609, Gm3667, Ache, Tuba1a, Grp, Ccdc85a, Afg2a, Ca4, Cyp11a1, Prdm2, Dcx, Ccdc136, Rtn2, Hacd4, Kbtbd8, Ccnd1, Nox4, Gm21985, Tbccd1, Csmd2, Ehbp1l1,
Sema4g, Necab3, Zfp696, Efemp1, Rragd, Nrep, Lpl, Edrf1, Grid2ip, Ccdc117, Lasp1, Rnd2, Slc35f2, Ppil2, Dtd1, Tubb5, Cdc25b, GM21962, Efna3, Fxyd7, Gdf11, Cspg4, Gm4332, AW551984, Ephb6,
Rell2, Bcl7c, Heatr1, Usp13, Rap1gap2, Csdc2, Tmem91, Tagln3, Arhgdig, Cplx3, Hecw1, Zc3h7b, Vtn, Lama4, Srm, Cacna1g, Igfbp3, Kif18a, Wnt7b, Plau, Arhgap33, Kdm6b, Ptch1, Ptgds, Necab1,
Sncb, Wnt2, Lrrc75b, Fxyd5, Dtx4, Lyz2, Mmp15, Ptgdr, Entpd2, Aoc2, Olfml2a, Ptgfr, Flna, Chrna1, Rangap1, Grm2, Olfm2, Marcks, Golga7b, Cdk2ap2, Mis12, Wfs1, Doc2b, Ddi2, Slc8a2,
Unc13c, Mtres1, Caskin1, Txndc5, Sstr1, Atp1b2, Pros1, Fgl2, Panx2, Crip2, Mrpl46, Gm14295, Arhgap20, Tmem267, Ccdc92, Grin2d, Atp1a2, Atn1, Itih5, Mecp2, Rnd1, Prph, Nrxn2, Vgll3, Tmsb10,
Sla2, Rtl8a, Rtl8b, Setx, Lrtm2, Tmc7, Xkr4, Nlgn2, Gdap2, Cd74, Tceal9, Col1a1, Samd10, Bgn, Tgfbr1, Itga10, Crym, Grik5, Csk, Xpnpep2, Fxyd6, Rspo1, Ifitm1, Col3a1, Stc1,
Emid1, Ptpn5, Igfbp6, Klf10, Psd, Fam131b, Ccdc174, Wnk4, Slit3, Itm2a, GM43796, Fibin, Pcsk1, Grk2, Ttc9b, Lamc3, Notch1, Camk2n2, Gap43, Slc27a3, Tmem145, Rhbdf1, Sms-ps, Uba52, Rps12-ps3,
Antxr2, Hrh3, Baiap3, Fst, Nrsn1, Colec12, Dedd2, Marcksl1, 4930453N24Rik, Crmp1, Vash1, Rcor2, Col12a1, Sez6, Nek2, Atp10a, Marchf11, Slc13a3, Tubb2a, Robo3, Cp, Lime1, Mgat5b, Zfp236, Zbed6
